Organism: Homo sapiens
Source: Harmonizome dataset LINCS L1000 CMAP CRISPR Knockout Consensus Signatures
Set type: gene perturbation
Association: gene-gene associations by differential expression of gene A following perturbation of gene B
Measurement: gene expression by L1000 assay

Increased expression (249):
DNAJA3, FIS1, MAP7, PERP, CA2, KRT17, S100A8, TPSAB1, KRT14, KRT16, PPL, S100A9, TPD52L1, IPO13, STC2, PRSS8, PILRB, DSP, P3H2, TNFRSF12A, IL1RN, RXRA, ACTN4, CITED2, MYO6,
RHOD, REXO2, CST6, SLPI, RNPS1, PLK2, TACSTD2, SLC38A1, SPRR1B, HBD, SCGB1D2, PLAAT3, S100A12, FCER1A, SH3GLB2, SKIC2, SFN, TSPO, AMDHD2, PDZK1IP1, TNFSF10, CD55, SERPINB5, PFKM, KRT6A,
JUNB, NEAT1, S100A2, KLK10, KRT6B, CA12, SIRT3, SOD2, TNFAIP2, CLDN4, RBM47, LTF, SERPINB2, CEBPA, PPP1R15A, KLK11, PXN, MBL2, H2BC12, POLR2J2, DNAJB2, EML3, AMIGO2, CRCT1, CHAC1,
EMP3, CXCL10, SPRR1A, CDC34, KLK5, H1-0, YBX3, CCNG2, TLK2, EREG, GNB2, CALML3, ACADVL, TUFT1, SPON2, MICAL2, SIGLEC15, KLK7, TMEM259, CPSF4, JCHAIN, MRPS12, MGRN1, MET, NFE2,
GAL, LYPD3, POLR2J, ATP5MF, KIF5B, TUBA4A, SERPINB3, ENPP2, CD9, GJA1, ACSL1, TGFB1, TYMP, AZGP1, PRKCZ, SLC2A1, TCF4, PIEZO1, LEF1, ZSWIM8, TSC22D1, MYC, SOX9, PYCARD, DSE,
BIK, CTSV, TXLNA, EPHB6, EHBP1L1, ANAPC2, RND3, ITGAM, SLC6A8, ELANE, GALE, CSTA, PLPP2, HMOX1, LGALS2, PHLDA2, ALDH2, CTSH, NSUN5P1, FAM3C, TRIP6, ZNF576, GPX1, PRKCSH, KLF5,
ABCA2, INPP4B, TAF6, CNPY3, SCARB1, PEA15, ASNS, AHNAK, MAPK8IP3, PGGHG, KAZN, FTH1, PLBD1, PBXIP1, LSR, TM7SF2, NXN, RELB, TSC22D4, KCTD5, KANK1, UPF1, DUSP14, KLK6, TNFSF9,
CYTH4, SRCAP, APMAP, DVL1, AKAP9, ERBB3, PTMS, SDC4, UBE2M, SLC4A2, KRT23, PITX1, CEBPB, MBOAT7, B4GALT3, TMEM158, SNRNP70, NAA15, BRD4, IGF2R, DGKZ, PLD3, NVL, TMEM45A, SMURF1,
KRAS, FGFR1, BLVRB, LDOC1, CYB5A, DNM2, NCDN, MAPKAPK2, TBC1D9, TBC1D2, DAPK3, FTL, ARHGEF18, STX4, P4HTM, CCNL2, MGAT4B, AP2M1, CD151, GADD45A, TGFBI, INPPL1, HECA, PLA2G15, EHD2,
XIC, CDC37, HMG20B, SPTBN2, ZNF692, EFHD2, NAPA, DENND4B, SCGB2A1, EML2, HPN, HSPA4L, BMP4, TBC1D9B, LRP4, SLC7A5, CLASRP, NOTCH2, PLEKHM2, PLEKHG3, SPRR2B, FCER2, DUSP5, CAPN1

Decreased expression (248):
SPARC, MGP, C7, FHL1, CXCL12, HS2ST1, CXCL14, GPM6B, SSBP2, SRPX, RPS4Y1, FCGBP, ACTA2, FRZB, NEBL, XPO7, POSTN, DPYD, PLN, TUBB2B, GNAS, CD93, RARRES1, DLK1, PTPRN2,
COL14A1, TMEM47, SCG5, NLGN4X, ANK2, IGFBP5, CRABP1, ID4, A2M, PLAT, PCP4, CCN2, FAR2, ACAT2, ACTG2, HOMER1, MT1F, DAXX, DMD, CD302, TSPAN7, MT1E, CFI, MYH11, ARID4A,
CXADR, ITM2A, TMEM100, MAGEA3, ROBO1, PELI2, MEN1, MAL, PCSK1, MFAP4, CPE, PLLP, NR2F1, SORBS1, ESD, PKIA, ZBTB10, FABP1, DEFA5, RELN, NUDT21, TEK, IL6ST, LGALS3BP, MAGEA12,
TOX, OLFML3, GRK5, ALDH1A3, ASPN, CHGB, TCIM, LMO3, RGS5, IFIT1, IL1R1, ASCL1, SYNM, OGN, TXNDC9, SPARCL1, GPM6A, MARCKS, COL3A1, CEP15, OLFM4, FGF13, ATP1A2, COL1A2, PEG3,
MCAM, CHRDL1, DOK5, LMO2, FBXO11, CADM1, CD96, IFI44, ADGRL2, PDGFD, POGLUT2, DNAJB4, CDH2, CNR1, PLPBP, BGN, EDNRA, ARHGDIB, IFI44L, SERPINA1, LAMP3, ACAA2, AKT3, FZD3, ADIRF,
TCF21, CACNA2D2, CD200, LAMB1, ATP8A1, EFEMP1, MPDZ, BCAT1, MAB21L2, HERC5, PBX3, L1TD1, GIMAP6, FABP7, VWF, IFT52, TGFBR3, TYRP1, MT1H, PTGER4, CNN1, JAM2, CCNA2, BTG3, COL21A1,
RIOX2, SGCG, HEY1, STON1, PLSCR4, NFASC, CTSC, BARD1, GAP43, ADH1B, LRRN3, F2R, SCRG1, KCNJ16, GSTM3, DIAPH2, PTGIS, THBS1, SLC35G2, NFIB, AOX1, TPBG, ASAP1, MAP1B, KCTD12,
PDLIM3, GOLGA8H, SLIT2, SOBP, ARHGAP15, ID3, CYP4B1, PCSK1N, TAF9B, ADGRF5, IGF1, ZNF423, MXRA5, DCHS1, LYVE1, LRRC17, TMT1A, PLS3, OLFM1, ABCA8, NOLC1, ARHGAP6, ITM2C, ADGRL4, INSM1,
ZFPM2, CEP170, SRPX2, LAGE3, MAGI2, GPC3, RAPGEF5, GNG11, DDHD2, F2RL1, ERG, IL13RA2, NID1, CLCA1, B4GALT6, RAB23, RGS1, RCBTB2, TCEAL2, ATIC, AKAP12, S100B, TGFBR2, PTHLH, FKBP5,
SORL1, IFI27, ALDH1A2, NR2F2, CDH5, PRKCA, WWTR1, ERAP2, PDE4B, SALL2, PIGP, ANOS1, GPX7, SDHD, PNMA2, TRIM36, SGCE, MT1HL1, CHODL, S1PR1, THSD7A, CHN2, PUDP

Gene set: CFAP46
cilia and flagella associated protein 46 (NCBI Entrez Gene Database, 54777)
Link: https://ncbi.nlm.nih.gov/gene/54777
